CPC006 PC3 24H-4-demethoxydaunorubicin hydrochloride (65)-0.08
Homo sapiens, Enrichr library LINCS L1000 Chem Pert

Set type: genes differentially expressed after treatment with a drug or compound
Resource: https://clue.io/

Up-regulated or higher (12):
- ABI2 (abl interactor 2)
- ADRA1A (adrenoceptor alpha 1A)
- AHNAK (AHNAK nucleoprotein)
- AURKA (aurora kinase A)
- GABBR2 (gamma-aminobutyric acid type B receptor subunit 2)
- H2BC8 (H2B clustered histone 8)
- IL13RA1 (interleukin 13 receptor subunit alpha 1)
- IL16 (interleukin 16)
- L1CAM (L1 cell adhesion molecule)
- NOS3 (nitric oxide synthase 3)
- PHC1 (polyhomeotic homolog 1)
- ST6GALNAC2 (ST6 N-acetylgalactosaminide alpha-2,6-sialyltransferase 2)

Down-regulated or lower (20):
ADSS2 ASB1 C2 CAPNS1 CAPRIN1 CD86 CHD7 CHD8 DAXX GFI1B HLA-DRA HROB KIF14 MELK MICALL1 NAXD OXCT1 PRUNE1 RPN1 SLC5A6
